# withaferin A-3902

Organism: Homo sapiens
Source: Harmonizome dataset CMAP Signatures of Differentially Expressed Genes for Small Molecules
Set type: small molecule perturbation
Association: gene-small molecule associations by differential expression of gene following small molecule perturbation
Measurement: gene expression by microarray

Increased expression (100):
- ABCC3 (ATP binding cassette subfamily C member 3)
- ABHD3 (abhydrolase domain containing 3, phospholipase)
- AKR1C1 (aldo-keto reductase family 1 member C1)
- AKR1C2 (aldo-keto reductase family 1 member C2)
- AKR1C3 (aldo-keto reductase family 1 member C3)
- AMPD3 (adenosine monophosphate deaminase 3)
- APOL3 (apolipoprotein L3)
- ATF3 (activating transcription factor 3)
- BAIAP2 (BAR/IMD domain containing adaptor protein 2)
- BDKRB2 (bradykinin receptor B2)
- BIN1 (bridging integrator 1)
- CCN2 (cellular communication network factor 2)
- CEND1 (cell cycle exit and neuronal differentiation 1)
- CEP41 (centrosomal protein 41)
- CFP (complement factor properdin)
- CHAC1 (ChaC glutathione specific gamma-glutamylcyclotransferase 1)
- CLBA1 (clathrin binding box of aftiphilin containing 1)
- CPEB1 (cytoplasmic polyadenylation element binding protein 1)
- CREM (cAMP responsive element modulator)
- CSRP2 (cysteine and glycine rich protein 2)
- CYP4F11 (cytochrome P450 family 4 subfamily F member 11)
- DAPK2 (death associated protein kinase 2)
- DDIT3 (DNA damage inducible transcript 3)
- DNAJB1 (DnaJ heat shock protein family (Hsp40) member B1)
- DNAJB4 (DnaJ heat shock protein family (Hsp40) member B4)
- DNASE1L3 (deoxyribonuclease 1L3)
- DUSP1 (dual specificity phosphatase 1)
- DUSP4 (dual specificity phosphatase 4)
- DUSP5 (dual specificity phosphatase 5)
- EHD2 (EH domain containing 2)
- EPHA2 (EPH receptor A2)
- ETS2 (ETS proto-oncogene 2, transcription factor)
- ETV5 (ETS variant transcription factor 5)
- EXOC6B (exocyst complex component 6B)
- FOSL1 (FOS like 1, AP-1 transcription factor subunit)
- FUT2 (fucosyltransferase 2 (H blood group))
- FXYD5 (FXYD domain containing ion transport regulator 5)
- GABARAPL1 (GABA type A receptor associated protein like 1)
- GABPB1 (GA binding protein transcription factor subunit beta 1)
- GCLM (glutamate-cysteine ligase modifier subunit)
- GEM (GTP binding protein overexpressed in skeletal muscle)
- GRB10 (growth factor receptor bound protein 10)
- H4C1 (H4 clustered histone 1)
- HBEGF (heparin binding EGF like growth factor)
- HMOX1 (heme oxygenase 1)
- HSPA6 (heat shock protein family A (Hsp70) member 6)
- HSPH1 (heat shock protein family H (Hsp110) member 1)
- IL6R (interleukin 6 receptor)
- ING1 (inhibitor of growth family member 1)
- INHBE (inhibin subunit beta E)
- KIAA0232 (KIAA0232)
- KLF2 (KLF transcription factor 2)
- KRT16 (keratin 16)
- LEPR (leptin receptor)
- LRP12 (LDL receptor related protein 12)
- MAFF (MAF bZIP transcription factor F)
- MAFG (MAF bZIP transcription factor G)
- MAP1B (microtubule associated protein 1B)
- MINDY2 (MINDY lysine 48 deubiquitinase 2)
- MIR22HG (MIR22 host gene)
- MR1 (major histocompatibility complex, class I-related)
- MST1R (macrophage stimulating 1 receptor)
- MXD1 (MAX dimerization protein 1)
- NDRG1 (N-myc downstream regulated 1)
- NECAB2 (N-terminal EF-hand calcium binding protein 2)
- NEUROD4 (neuronal differentiation 4)
- NR4A2 (nuclear receptor subfamily 4 group A member 2)
- NTF3 (neurotrophin 3)
- OBSL1 (obscurin like cytoskeletal adaptor 1)
- OR12D2 (olfactory receptor family 12 subfamily D member 2)
- OSGIN1 (oxidative stress induced growth inhibitor 1)
- P4HA2 (prolyl 4-hydroxylase subunit alpha 2)
- PDE3A (phosphodiesterase 3A)
- PHLDA1 (pleckstrin homology like domain family A member 1)
- PIM1 (Pim-1 proto-oncogene, serine/threonine kinase)
- PIP5K1A (phosphatidylinositol-4-phosphate 5-kinase type 1 alpha)
- PLEKHO2 (pleckstrin homology domain containing O2)
- PLTP (phospholipid transfer protein)
- PMAIP1 (phorbol-12-myristate-13-acetate-induced protein 1)
- PPARD (peroxisome proliferator activated receptor delta)
- PPP2R5B (protein phosphatase 2 regulatory subunit B'beta)
- RIOK3 (RIO kinase 3)
- RNF32 (ring finger protein 32)
- RPS6KA2 (ribosomal protein S6 kinase A2)
- SERHL2 (serine hydrolase like 2)
- SERPINI1 (serpin family I member 1)
- SLC1A4 (solute carrier family 1 member 4)
- SLC48A1 (solute carrier family 48 member 1)
- SLC6A9 (solute carrier family 6 member 9)
- SLC7A11 (solute carrier family 7 member 11)
- TES (testin LIM domain protein)
- TMEM158 (transmembrane protein 158)
- TNFRSF10B (TNF receptor superfamily member 10b)
- TREX1 (three prime repair exonuclease 1)
- TRIB3 (tribbles pseudokinase 3)
- TXNRD1 (thioredoxin reductase 1)
- UBR4 (ubiquitin protein ligase E3 component n-recognin 4)
- ULBP1 (UL16 binding protein 1)
- ULBP2 (UL16 binding protein 2)
- VEGFA (vascular endothelial growth factor A)

Decreased expression (98):
XK SCD5 DSCAM MMP17 PRR15L LY6G5C PKIA KRT15 SLC6A14 HIVEP3 PCDHB3 ADTRP PROCR PLCD1 SGCG TARS2 GBP2 AKAP12 EPHA4 BRINP3 NOD1 PLEKHG6 CD82 CDC7 ONECUT2
TMC5 PLCXD1 PROS1 H2AJ GPR19 CYP1A1 CYP26A1 MUC3A CD83 RAI14 RNF122 STON1 DLEU1 TENT5C CALML5 ZIC3 MKS1 ITPKB PHC1 SCARA3 SLC27A6 SERPINA5 CYP2B7P N4BP3 CATSPERZ
GDAP1 HOXC6 HLA-DRB1 FAM120C APLP1 ZSCAN2 UNC93B1 MEFV VAV3 FAM30A A4GALT SLC44A1 RALGPS2 PLEKHF1 LINC00115 CDK3 PRR3 PPT2 NHERF2 CRYBG1 ACADS MC1R C5AR2 LYPD1 BLNK
EXTL2 MEIS2 LMO2 ZNF804A ACBD4 TXNIP ITM2C CORO7 MAFB ALDH1A3 SPIDR FOXI1 GHR NPY1R RWDD3 TGFB1I1 DBF4B KCNK5 BCL11B RFXAP GNB1L DGAT1 MPPED2
